Organism: Homo sapiens
Source: Enrichr library LINCS L1000 Chem Pert
Set type: genes differentially expressed after treatment with a drug or compound
Resource: https://clue.io/

Up-regulated or higher (165):
IL22RA1, NR4A3, ZNF512B, ITGB4, NOX4, ZSCAN2, PRAMEF11, NOTCH2, CDKN2A, CLCNKB, KDM4A, IBTK, MEIS3P1, IL12A, KERA, CPA2, PKLR, PRR16, RPA1, ICAM2, HUNK, APOBEC3A, SPICE1, KRT5, NR3C2,
ADCY9, NEU2, ZNF79, MSX1, MT1G, IGF1R, HUS1, WSB2, CASQ2, KLK13, ECEL1, ITGA2B, WFDC8, COPZ1, FAM234B, IER3IP1, DNASE1L2, LILRB3, PODNL1, IFI44L, LRRC41, NCR3, ATP6V0A1, ERBIN, NBR1,
MTMR7, LHFPL6, WDR59, ACKR4, RARB, ITPR1, NQO2, ZWINT, ELK1, IGFALS, TBC1D1, TM9SF1, EPS8, GRK5, RBM42, MAB21L1, ZNHIT3, REEP4, RETSAT, PPP1R7, PTMA, ZNHIT6, NUDT2, ADCK2, ST3GAL6,
PROM1, LGR4, NOS2, MIS18A, RREB1, ATXN2L, MAPRE3, ABR, NRP2, KCND3, NRXN2, HNRNPA3, IL15, ID4, ZNF329, DTNA, ARHGAP22, AGER, LIMCH1, LRP3, LAMC3, HBB, ADAM17, PSG3, DTX2,
PNLIPRP2, OGT, PRY, HAVCR1, OR7E47P, HSPA1L, TGFB2, APOE, ULK2, SULT1E1, NRIP2, ANKRD26, ITIH4, BIRC5, DCAF11, ZSCAN18, COCH, NRTN, IL27RA, GNG5, CDK10, NR3C1, TALDO1, NPAS2, INO80B,
CCND2, ZNHIT2, AHCYL2, MAPKBP1, PPFIBP2, WNT7A, ZNF787, PPIA, LDLRAP1, MARF1, DPT, TEAD3, GYG2, GRK6, NPTN, ZWILCH, SASH3, COX7C, IDH3G, NPBWR2, NRIP3, ABI2, THRA, ARHGAP19, LOX,
TANC2, CADM4, KAT7, ETAA1, KCNA3, NPEPL1, TGM2, ZNF783, EID1, MAP2K2, PHC1, PATJ, PMP22, TM4SF1, POU3F2

Down-regulated or lower (208):
COL19A1, CROCC, SH3BP5, ANKRD55, PLAAT1, RAC2, PSMG1, ZNF586, FANCC, FGF20, HOXA11, ADH5, ARHGAP25, ABCA6, HAND2, PSMD2, MTERF3, CRIM1, CCN2, ADAM10, NNT, JADE2, APEH, DEGS1, CTSD,
IARS2, A1CF, CD84, CAMK1G, HEBP1, DVL2, CNOT4, UTP25, GBX2, HLTF, FDFT1, APOM, GALNT2, TCERG1, CSH1, COL9A2, EED, GGTLC2, ATXN7L1, ALPK3, DEPDC1, BTG3, FAR2, AP3S2, DAG1,
CARMIL1, ZNF451, ICAM1, DIAPH1, PARP1, CRY1, ARHGAP44, DCC, BNC2, HMG20B, FCHSD2, CA7, DEPDC5, LYRM1, DNASE1L1, SMNDC1, ASIC2, HDGFL3, CCNL1, RAB3GAP1, XYLB, DSG2, DDX19A, SLC25A14, ELF5,
RHOV, EDNRB, BACH1, KIAA0753, B3GALT1, AKT3, SCP2, HOXD10, BMS1, CNTLN, ARID5B, EHMT1, AMDHD2, GOSR1, ACAT1, ASPH, CENPC, DAXX, BHLHE40, DOC2B, CTRL, NUSAP1, GNPDA1, LSM5, ASB1,
APOBR, ASPN, DNM1, RPN1, CTF1, CLEC4M, FTCD, C3, CENPM, IFNA2, AURKA, FOXG1, HROB, KLF9, HKDC1, CENPS, DNALI1, ARPC2, CCNT2, BNIP3L, HIKESHI, CEP83, CALM1, TMCO1, FAIM,
CALCA, GOLGA7, CREB1, ARID4B, CCND3, SKIC2, ABCA5, METRN, FBXO38, ABCD2, ADH7, ARIH2, CCHCR1, DNAI2, EXTL3, KIF14, HLF, ATP6V1D, ABCF1, RFC2, ATG9A, HEG1, CRBN, CPD, HS3ST1,
CHI3L1, FKBP4, CDK6, IGHM, CALU, CACNB1, EXO5, CRISP3, CHIC2, HCN2, S100A13, RXYLT1, ARHGAP32, LIPA, DDR1, PTK2B, YJU2, BIN3-IT1, CDK11A, AQP1, ALX3, CCR9, GRB10, AMACR, CD63,
CCDC88C, GJB1, BSPRY, HAS1, GNA12, RAD51C, CD86, NALF2, JMJD6, DDX4, ATPAF2, CREB3L1, IQGAP1, STAT5B, AHNAK, ARPP19, BABAM2, CXCR4, COPS7A, CCL5, CBFB, AKR1C1, TASOR2, COL10A1, EML3,
DDX3X, CYP2C8, KAT6A, CDK9, ITGB3BP, DMAC2L, SESN1, ASMT

Set: CPD002 PC3 24H-doxorubicin hydrochloride-10.0
